Organism: Homo sapiens
Source: Harmonizome dataset Tahoe Therapeutics Tahoe 100M Perturbation Atlas
Set type: drug perturbation
Association: gene-drug perturbation associations by differential expression of gene following drug perturbation
Measurement: gene expression by RNA-seq

Increased expression (100):
- ERRFI1 (ERBB receptor feedback inhibitor 1)
- EEF2 (eukaryotic translation elongation factor 2)
- GPRC5A (G protein-coupled receptor class C group 5 member A)
- BCAR3 (BCAR3 adaptor protein, NSP family member)
- PSD3 (pleckstrin and Sec7 domain containing 3)
- DST (dystonin)
- SMURF2 (SMAD specific E3 ubiquitin protein ligase 2)
- APP (amyloid beta precursor protein)
- FMNL2 (formin like 2)
- EZR (ezrin)
- MACF1 (microtubule actin crosslinking factor 1)
- SRGAP1 (SLIT-ROBO Rho GTPase activating protein 1)
- IGF2BP3 (insulin like growth factor 2 mRNA binding protein 3)
- CANX (calnexin)
- DLG1 (discs large MAGUK scaffold protein 1)
- TXNRD1 (thioredoxin reductase 1)
- RUNX1 (RUNX family transcription factor 1)
- ITGB1 (integrin subunit beta 1)
- TRIO (trio Rho guanine nucleotide exchange factor)
- CAPRIN2 (caprin family member 2)
- AHNAK (AHNAK nucleoprotein)
- ADGRG6 (adhesion G protein-coupled receptor G6)
- RERE (arginine-glutamic acid dipeptide repeats)
- EHBP1 (EH domain binding protein 1)
- HSPA5 (heat shock protein family A (Hsp70) member 5)
- SCD (stearoyl-CoA desaturase)
- ENO1 (enolase 1)
- SEMA3A (semaphorin 3A)
- RAI1 (retinoic acid induced 1)
- CD44 (CD44 molecule (IN blood group))
- ASAP2 (ArfGAP with SH3 domain, ankyrin repeat and PH domain 2)
- HNRNPU (heterogeneous nuclear ribonucleoprotein U)
- TTC3 (tetratricopeptide repeat domain 3)
- MBNL2 (muscleblind like splicing regulator 2)
- PLK2 (polo like kinase 2)
- DPYD (dihydropyrimidine dehydrogenase)
- IGF2BP2 (insulin like growth factor 2 mRNA binding protein 2)
- SPATS2L (spermatogenesis associated serine rich 2 like)
- ERC1 (ELKS/RAB6-interacting/CAST family member 1)
- TSC22D1 (TSC22 domain family member 1)
- DYNC1H1 (dynein cytoplasmic 1 heavy chain 1)
- PPP2R2A (protein phosphatase 2 regulatory subunit Balpha)
- WWTR1 (WW domain containing transcription regulator 1)
- MYOF (myoferlin)
- NCOR1 (nuclear receptor corepressor 1)
- OGA (O-GlcNAcase)
- HSP90AB1 (heat shock protein 90 alpha family class B member 1)
- TMSB4X (thymosin beta 4 X-linked)
- USP34 (ubiquitin specific peptidase 34)
- ASAP1 (ArfGAP with SH3 domain, ankyrin repeat and PH domain 1)
- UAP1 (UDP-N-acetylglucosamine pyrophosphorylase 1)
- NPAS2 (neuronal PAS domain protein 2)
- UBE2E3 (ubiquitin conjugating enzyme E2 E3)
- FAF1 (Fas associated factor 1)
- PGK1 (phosphoglycerate kinase 1)
- KTN1 (kinectin 1)
- KMT2E (lysine methyltransferase 2E (inactive))
- NFAT5 (nuclear factor of activated T cells 5)
- ANKRD17 (ankyrin repeat domain 17)
- HDLBP (high density lipoprotein binding protein)
- ASH1L (ASH1 like histone lysine methyltransferase)
- EREG (epiregulin)
- KMT2C (lysine methyltransferase 2C)
- MAP4 (microtubule associated protein 4)
- PTPRF (protein tyrosine phosphatase receptor type F)
- EMP1 (epithelial membrane protein 1)
- HIVEP3 (HIVEP zinc finger 3)
- ANTXR2 (ANTXR cell adhesion molecule 2)
- ZEB1 (zinc finger E-box binding homeobox 1)
- ITPR3 (inositol 1,4,5-trisphosphate receptor type 3)
- TMEM41B (transmembrane protein 41B)
- MINDY2 (MINDY lysine 48 deubiquitinase 2)
- YWHAZ (tyrosine 3-monooxygenase/tryptophan 5-monooxygenase activation protein zeta)
- ERBIN (erbb2 interacting protein)
- PTPN12 (protein tyrosine phosphatase non-receptor type 12)
- RAB27B (RAB27B, member RAS oncogene family)
- UBR5 (ubiquitin protein ligase E3 component n-recognin 5)
- ATXN2 (ataxin 2)
- ADAM10 (ADAM metallopeptidase domain 10)
- YEATS2 (YEATS domain containing 2)
- FNIP1 (folliculin interacting protein 1)
- PHLDB2 (pleckstrin homology like domain family B member 2)
- TANC2 (tetratricopeptide repeat, ankyrin repeat and coiled-coil containing 2)
- YWHAE (tyrosine 3-monooxygenase/tryptophan 5-monooxygenase activation protein epsilon)
- KDM3A (lysine demethylase 3A)
- CDK6 (cyclin dependent kinase 6)
- PTK2 (protein tyrosine kinase 2)
- TAF15 (TATA-box binding protein associated factor 15)
- MARCHF6 (membrane associated ring-CH-type finger 6)
- NPM1 (nucleophosmin 1)
- FXR1 (FMR1 autosomal homolog 1)
- XPO1 (exportin 1)
- AFF4 (ALF transcription elongation factor 4)
- SRPK2 (SRSF protein kinase 2)
- SDCCAG8 (SHH signaling and ciliogenesis regulator SDCCAG8)
- PRKDC (protein kinase, DNA-activated, catalytic subunit)
- H1-0 (H1.0 linker histone)
- HOOK2 (hook microtubule tethering protein 2)
- NCEH1 (neutral cholesterol ester hydrolase 1)
- SLC4A7 (solute carrier family 4 member 7)

Decreased expression (100):
- GAPDH (glyceraldehyde-3-phosphate dehydrogenase)
- MT2A (metallothionein 2A)
- VIM (vimentin)
- TMSB10 (thymosin beta 10)
- PTMA (prothymosin alpha)
- RPL35A (ribosomal protein L35a)
- RPL12 (ribosomal protein L12)
- HSP90AA1 (heat shock protein 90 alpha family class A member 1)
- RPS6 (ribosomal protein S6)
- RPS19 (ribosomal protein S19)
- RAB7A (RAB7A, member RAS oncogene family)
- HLA-B (major histocompatibility complex, class I, B)
- RPS8 (ribosomal protein S8)
- RPLP2 (ribosomal protein lateral stalk subunit P2)
- TPT1 (tumor protein, translationally-controlled 1)
- FTL (ferritin light chain)
- RPL23 (ribosomal protein L23)
- RPLP1 (ribosomal protein lateral stalk subunit P1)
- TNFRSF6B (TNF receptor superfamily member 6b)
- RPL9 (ribosomal protein L9)
- RPS23 (ribosomal protein S23)
- RPL26 (ribosomal protein L26)
- MT1E (metallothionein 1E)
- RPL28 (ribosomal protein L28)
- IFITM1 (interferon induced transmembrane protein 1)
- FTH1 (ferritin heavy chain 1)
- EGR1 (early growth response 1)
- MT1X (metallothionein 1X)
- NEK10 (NIMA related kinase 10)
- B2M (beta-2-microglobulin)
- RPL17-C18orf32 (RPL17-C18orf32 readthrough)
- RPL38 (ribosomal protein L38)
- RPL36 (ribosomal protein L36)
- S100A9 (S100 calcium binding protein A9)
- SMC4 (structural maintenance of chromosomes 4)
- PFN1 (profilin 1)
- ZFP36L1 (ZFP36 like 1 zinc finger CCCH-type)
- IFI6 (interferon alpha inducible protein 6)
- SERPINE1 (serpin family E member 1)
- HLA-A (major histocompatibility complex, class I, A)
- ZSWIM6 (zinc finger SWIM-type containing 6)
- RPL34 (ribosomal protein L34)
- HMGA1 (high mobility group AT-hook 1)
- RPL36A (ribosomal protein L36a)
- RPS27 (ribosomal protein S27)
- S100A10 (S100 calcium binding protein A10)
- POTEF (POTE ankyrin domain family member F)
- FOSL1 (FOS like 1, AP-1 transcription factor subunit)
- UBC (ubiquitin C)
- RPS14 (ribosomal protein S14)
- HILPDA (hypoxia inducible lipid droplet associated)
- RPS29 (ribosomal protein S29)
- POLR2A (RNA polymerase II subunit A)
- RPL8 (ribosomal protein L8)
- INTS6 (integrator complex subunit 6)
- RPLP0 (ribosomal protein lateral stalk subunit P0)
- RPS24 (ribosomal protein S24)
- RPS13 (ribosomal protein S13)
- RPL7 (ribosomal protein L7)
- RPS12 (ribosomal protein S12)
- ACTG1 (actin gamma 1)
- SESN2 (sestrin 2)
- RPL18 (ribosomal protein L18)
- CRY1 (cryptochrome circadian regulator 1)
- AMPD3 (adenosine monophosphate deaminase 3)
- RPL31 (ribosomal protein L31)
- COTL1 (coactosin like F-actin binding protein 1)
- SLC25A37 (solute carrier family 25 member 37)
- HMGB1 (high mobility group box 1)
- PCBP2 (poly(rC) binding protein 2)
- RPS28 (ribosomal protein S28)
- RPL11 (ribosomal protein L11)
- RPL21 (ribosomal protein L21)
- RPL37A (ribosomal protein L37a)
- NAP1L1 (nucleosome assembly protein 1 like 1)
- EIF2S2 (eukaryotic translation initiation factor 2 subunit beta)
- RPL37 (ribosomal protein L37)
- RPL5 (ribosomal protein L5)
- PLSCR1 (phospholipid scramblase 1)
- RPS15 (ribosomal protein S15)
- RPL27A (ribosomal protein L27a)
- CALM1 (calmodulin 1)
- SLC9A1 (solute carrier family 9 member A1)
- RBM25 (RNA binding motif protein 25)
- BTG1 (BTG anti-proliferation factor 1)
- P4HB (prolyl 4-hydroxylase subunit beta)
- ARPC1B (actin related protein 2/3 complex subunit 1B)
- EEF1G (eukaryotic translation elongation factor 1 gamma)
- DNTTIP2 (deoxynucleotidyltransferase terminal interacting protein 2)
- RPL7A (ribosomal protein L7a)
- ECE1 (endothelin converting enzyme 1)
- LOC102724023 (glutamine amidotransferase class 1 domain containing 3B)
- RASSF8 (Ras association domain family member 8)
- IFRD1 (interferon related developmental regulator 1)
- ABTB2 (ankyrin repeat and BTB domain containing 2)
- UBE2C (ubiquitin conjugating enzyme E2 C)
- NABP1 (nucleic acid binding protein 1)
- NME2 (NME/NM23 nucleoside diphosphate kinase 2)
- GOLT1A (golgi transport 1A)
- HELLS (helicase, lymphoid specific)

Set: Dapagliflozin_MIA PaCa-2
Dapagliflozin perturbation in MIA PaCa-2 cell line (Tahoe Therapeutics)
